Organism: Homo sapiens
Source: Enrichr library RummaGEO DrugPerturbations 2025
Set type: genes differentially expressed after treatment with a drug or compound
Resource: https://rummageo.com/

Up-regulated or higher (770):
PSMC3IP, C2CD2L, PFAS, CSF3, CYBA, LMNB2, HEPHL1, TKFC, DUSP14, LOC102724560, CIMAP1B, MYBBP1A, LRCH4, THBD, CSRNP1, UQCC3, TMUB1, CST3, YIF1B, WRNIP1, TTYH3, LZTS1, CABLES2, GADD45A, FSCN1,
DECR2, PSMA7, RPUSD1, UBIAD1, TSC2, PODXL2, NFKBIZ, MGLL, KLHL18, H1-10, COX5B, SPATA20, EPS8L2, DENND3, STARD10, MID1IP1, TPD52L2, EPN1, CLDN7, ARTN, PSTPIP1, FURIN, GAA, SIPA1, PRSS8,
APBA3, RTN4RL2, MIDN, TRIM47, DUSP8, GNB1L, MZT2B, ZC3H12A, CASTOR2, PROCR, RBM38, C2CD4D, PYM1, NDUFAF8, KDF1, SNX9, TSLIG3C, EVC2, LAMB3, NDUFB7, RAD23A, APOBEC3B, CCND3, MYC, JUN,
OAF, NME1-NME2, TTLL12, NEDD9, DVL2, PAM16, ZNF696, THEM6, ZSCAN25, LSR, RNF166, LZTS2, SLCO4A1, POLRMT, ACTN1, SPARC, GPC1, CDIPT, RBM42, TRIM8, GALK1, CACTIN, SIVA1, MISP, TOM1,
PNMA1, PPP1R26, PITX1, FAAP20, SESN2, RRAS, EHD1, TEPSIN, KCNN4, NLRP3, ANKRD13D, RTL8C, ANKLE2, SYNGR1, SOCS3, COQ8A, KLC3, RPUSD2, AMPD2, CAPN2, RNASEH1, ARHGEF16, RFLNA, ST14, NCOR2,
ARMC5, PRICKLE1, MVD, CDK2AP2, NOTCH1, FZR1, TELO2, H4C15, SBK1, PRXL2B, FAM53C, SLC35E4, BSG, MRPS26, WDR45B, DDAH2, COL6A2, RANBP1, LIMD2, CSPG4, ZFP64, IL1B, NADK, ZFPM1, EPPK1,
KLHL17, RAET1L, MYORG, HEXD, CCDC134, ABHD12, PSMB9, GPX1, COL4A2, PEPD, GNA12, RHOF, HAUS5, NUAK2, B3GNT8, MICALL2, SLC7A5, MKNK2, CACNB1, NAGPA, GNB2, ARHGAP22, COX19, SURF6, CHID1,
ACO1, NCDN, FNDC11, CD82, TUBB2A, CHFR, ZFP36, ATP5F1D, BCL2L12, PLXNA1, PLAAT3, MOGAT1, NCKAP5L, MBD1, GRIN2D, TMEM204, MRM1, CCDC137, DEF8, DBNL, SREBF1, LZTR1, SYNGR2, ABTB1, ISYNA1,
AKAP17A, FEN1, PDLIM4, GPAA1, BCAR1, TNFAIP3, YWHAH, LRP5, B4GALNT1, TMEM222, SLC7A8, STK25, RAVER1, MXRA8, G0S2, ARRDC1, COL1A1, CARD10, PFKFB3, PLEC, LRRC61, PLAT, UQCC4, HS6ST1, CTDP1,
NDUFA11, UHRF1, MESP1, L1CAM, ZWINT, TAX1BP3, CEP72, PPAN-P2RY11, BAD, ISG20, CDAN1, SERTAD1, TMEM51, CSNK1E, LOXL2, CXCL2, CLDN4, MAP3K11, VKORC1, BID, MVB12A, FBXW5, LHFPL3, PSMB10, PPP6R2,
ORAI1, TXNIP, PLIN3, MAPK12, JDP2, CDC42EP5, RARA, TIMM17B, DTYMK, IL6, CNNM3, ALKBH7, KLHL21, DTL, FOXE1, GFPT2, DOCK6, MUS81, CLPTM1L, RBM15B, SAPCD2, SMTN, STMN3, SLC39A13, RELT,
SLC66A2, PCBP4, C19orf33, CLDN3, CHADL, IDH3G, EFHD2, PACSIN2, GRK2, PTOV1, GPAT2, S100A9, NPLOC4, MROH1, PIP5K1C, TONSL, TMEM54, SLC31A2, IMPA2, PITPNM1, RASL10B, ZNF707, POLR3D, THAP8, SERF2,
NID1, CDKN2D, TUBB6, AFAP1L1, SNPH, DLEC1, DHX30, APOBEC3F, SCAND1, KRT6A, AURKAIP1, WDR18, BLOC1S4, FAM89B, NGEF, ACLY, LAPTM5, ABCD4, BRAT1, KANK2, HSF1, SLC39A3, HAGHL, GRAMD4, SLC25A22,
DHRS1, BICDL2, SPDEF, DEAF1, BCAR3, POMGNT2, MT2A, TRIM65, CHMP6, RNF187, SLFN11, NOC4L, GIPC1, PEDS1, SH3BP2, TNFRSF10B, RASIP1, UBE2S, XRCC3, SLC25A39, EGFL7, AMOTL2, TUBGCP6, DPYSL2, TLE1,
SLC7A4, PPP6R1, CEBPB, XYLT2, FGFR1, FEM1C, GADD45GIP1, GPNMB, BTBD2, ARHGEF18, CALHM2, POLGARF, BIRC5, PGP, RNASEK, TEDC2, CLMB, CFAP298, ZDHHC8, KLHDC4, SDC1, TSR3, SGTA, ASB2, PPP3CA,
ADAT3, TRIP6, JPH2, MX1, DUSP12, TUBB3, ADAM8, TNFRSF1B, TRABD, WFS1, BMP4, PLEKHG4B, FBXL18, MRPS34, TNFAIP1, SUN1, MRPS11, SLC25A10, SDF4, INTS1, BCKDK, XKR8, KCNG1, PPM1F, SRRM5,
DHRS13, CXCL8, EHD4, CORO1B, SLC25A25, VWA1, ALG12, CD274, OGG1, IRF2BP1, JMJD8, TOLLIP, ACADS, GTPBP3, TRIM11, TARBP2, IKBKG, ECI1, DNPH1, MAFG, CHMP1A, RPLP1, ARF1, PEDS1-UBE2V1, ANAPC11,
CXCL1, GSTT2B, TMEM53, SCLY, EXOSC4, EVPL, RMDN3, POLR2E, MARCKSL1, LRRTM4, DYNC2I2, COL1A2, MYH9, DPH2, HS1BP3, AGRN, MAP4K2, DPEP3, WDR13, RRM2, KRT6B, RNPEPL1, ZNF205, TAPBP, FTSJ1,
MZT2A, IL17RC, SLC9A1, REPIN1, RHBDD3, LTB, EHD2, FJX1, IER2, TMEM177, NFKBIA, KCNH3, C19orf25, HCRTR1, MAP3K3, HSPB1, LETM1, CCDC124, PKP3, RAB43, RNASEH2A, HACL2, MRPL4, NAXD, CCL20,
AEN, COMT, MED16, PFKP, RHBDF2, LRRC8A, TH, C1orf159, ZNF324, ZNF296, SPRR1A, ATG4D, IQSEC1, RIN1, VPS51, DTX2, DOHH, COX14, ACOT7, E4F1, PLCXD1, SLC52A2, ARPC1B, NCLN, ALKBH5,
KCTD13, FCGRT, BIK, ZNF746, KIFC3, FRMD8, GAK, FASTK, PTTG1IP, MUC5AC, H2AX, TMEM132A, ZMYND19, SIM2, COL6A1, BCL7C, SIGIRR, PFKL, TSSC4, ATAD3B, GMEB2, CBARP, NUBP2, ANO1, TRMT2A,
LEMD2, NUMBL, HLA-E, RUSC2, SUSD3, PEAR1, AKAP1, MIEF2, TWF2, VCL, TNIP2, TICAM1, POLR2L, CD9, EFNB1, CCNF, B3GALT6, UBE2J2, TSEN34, IER5, RHOT2, IGSF9, GCDH, MELTF, TRIOBP,
MAFF, AGTRAP, SH2D3A, CSF2, C1orf198, THSD8, ACO2, JAG1, RNF126, ENKD1, PTBP1, OGFR, TMEM184B, DGKD, ATG4B, MUTYH, NAPRT, RIN3, LAMA5, SLC2A6, CAPN15, NTHL1, RNF114, DUSP3, RCC2,
RDH13, TBC1D9B, SLC38A10, CYSRT1, MRC2, DHFR, SDC4, GET4, HCFC1, HBEGF, EHMT1, DUSP2, EDN1, RTL8A, ADRB2, LRRC45, CDPF1, CBR1, HES4, PPP1R16A, RFXANK, FOSL2, ZNF837, PNMA2, CXCL3,
CHLSN, CHPF, SEMA4D, ACKR3, PTPRN2, COPE, HPS1, EPHB3, LMAN2, EPHB4, MAU2, LRPAP1, INKA1, BRME1, TMEM98, WNT7A, DOT1L, RPLP2, SGSH, COPS9, ATP6V0E2, FBLN1, UNC13D, C16orf86, ARHGEF10L,
SLC12A7, PLEKHO2, OGFOD3, NUP210, P4HA2, REEP4, ABCB8, PANK4, IGSF8, LMNA, HPCAL1, PDXK, CYP27A1, UBL4A, ASL, SPSB3, PIEZO1, PIDD1, LRWD1, THAP7, QTRT1, SLC39A14, PTPRS, OVCA2, FAAP100,
COX8A, ACTG1, PCSK7, AP1M1, USP20, BIN1, CASKIN2, CITED4, HOXB2, IL23A, SERINC2, PLD6, CSF1, MACROH2A2, PTGES2, LGALS3BP, COL16A1, RORA, NELFA, PACS2, RABAC1, TTC22, FOXRED1, TMED1, SLC39A4,
BAG3, TRPM4, MFSD12, NDUFAF3, IRAK1, FASN, RIBC2, BBLN, NOTCH3, CCNQ, TBL3, TMEM102, MDK, WDR90, DNPEP, ARID3B, TMEM259, SLC25A11, PAXX, ARL4D, PLXNA3, NSUN5, PIM3, ADM, HIP1R,
TMEM201, CKB, UNC93B1, TUT1, NDUFS8, STC2, EMC6, IFRD2, GATAD2A, AP5Z1, SHROOM1, CDC45, RIPK4, RFX2, SAMD10, STRN4, MED29, DNAJA3, ARHGEF1, IRAK2, LRIG1, SMDT1, NPPC, LLGL2, NR1H2,
SLC25A19, ZNF786, PWP2, H2AC7, VEGFA, UBE2O, PACSIN3, LONP1, ELL, KIF18B, MACROH2A1, KCTD5, CELF1, CDKN2A, TBCC, SGK1, OAZ1, BAIAP3, TMEM191B, FKBP2, TRMT112, CAPN10, CSDC2, CYFIP1, TNFRSF10D,
POTEF, PLPP2, MTFP1, KIAA2013, LMNTD2, TNFRSF12A, GRIN3B, GPT2, BOP1, ZNRF1, OSBP2, RASSF7, MPST, CLCN2, CPSF1, CIMIP2A, CCDC12, SLC10A3, ZNF316, EVA1B

Down-regulated or lower (1560):
MIS18BP1, ANTXR1, CCDC43, LRRIQ1, TTF1, LUC7L2, PSD3, MRPL35, RBM12, INSYN2B, FCHSD2, NAA35, NCOA2, STRN3, MTA3, PIK3R1, PPP6C, ATP9B, FIGN, OXCT1, CCAR1, NAA15, YWHAG, ZNF616, FGD6,
SET, REPS1, MAPK6, ZW10, FBXW7, TAB3, PPP2R5E, AKT3, NCK1, GABPB2, SUV39H2, IFI44, WDR12, VPS50, ANXA3, TBCE, SAMD12, SERBP1, USP8, ELAPOR2, PDCD10, KYAT3, REV3L, RBFOX2, SKAP2,
EPC1, SAMD9, MYO1B, LDAH, PON2, ELP4, RBBP4, SEMA3A, WDR35, UPF3B, CAMSAP2, R3HDM2, SMAD2, ARMCX2, PPP1R12A, RSL1D1, ALDH1A3, PDS5A, TIPARP, LSM3, PRCP, COX7B, U2SURP, QRSL1, ADGRG6,
RTN4, SCAF11, TAF9, DDHD2, DIAPH2, EP400, AFF1, FOXC1, CHST11, ABLIM1, ZFYVE16, PTPN13, CHORDC1, ATRN, MED13, DDX3X, TRIM44, CCDC171, ANKRD17, EIF2A, ZNF22, ENTPD1, KIF15, ZNF37A, USP21,
RNF44, UTY, USO1, L2HGDH, SYTL2, ADAM22, GBE1, ITFG1, ATRX, ESD, SYNJ2BP, ZNF121, SERPINB5, EIF4A2, PAPOLA, ZFYVE9, TOMM20, ANK3, MED13L, RAPGEF2, HAUS6, PRIM2, BOD1L1, DOCK5, HSPH1,
HNRNPDL, HIPK1, ATP1B1, CENPF, WDR44, NALF1, RRP15, ZNF561, ARHGAP19, CEP70, LRBA, DEPDC1B, TPP2, PALS1, ETF1, CCT4, HNRNPR, GFM2, UGGT1, SMC3, PANK3, USP32, CCNT1, CMSS1, DPH6,
IARS2, EPS15, INPP4B, DDX18, SENP6, WASHC5, GTF3C3, ADAM17, KIDINS220, CCT8, MCL1, BORA, RAI14, MIMS2, EIF4G2, RASSF3, AGL, BTN3A3, MATR3, RPL22L1, PPIG, PSMA3, BTBD10, FER, CNOT9,
HEATR5A, YBX1, BRWD3, FOXO1, EIF5B, ZCCHC7, ITPR2, GOLGA4, UTP15, PRKAG2, USP49, ARFGEF1, HNMT, ITGB6, NRIP1, DRAM2, KDM1B, EIF3H, PTPN12, RNF152, ZNF347, CCDC6, RPS6KA3, CBX5, AURKA,
C2CD5, WDR76, THOC7, ADD3, C1orf74, EMSY, DHFR2, BMPR1A, KIFAP3, LINGO2, SLX4IP, ALCAM, MIA3, BCCIP, MSI2, GOPC, NPEPPS, AK4, WDFY3, GPATCH2, ARMCX4, BANK1, CAMK2D, C1orf21, DNAJC2,
ADIPOR2, RAB12, ZNF699, PEX26, SEPTIN2, KIAA1671, PRMT3, ELP2, XPR1, ZNF146, ZFP30, FAIM, ZNF510, NAF1, PUM3, FBXO11, RC3H2, HMMR, DIS3, NKRF, APIP, KBTBD2, MECOM, CTNNB1, PCDH7,
STK33, TFCP2, KPNB1, IFNGR1, UBP1, NDUFAF2, RASAL2, TSPAN6, DHX36, ATF6, AIMP1, PGM2, PKP4, PSMC6, RFX3, KRCC1, LRRC8D, RALGPS2, MIOS, FKTN, ATMIN, STK24, TBC1D5, CDC27, TMEM167B,
AFF4, HMGXB4, LLPH, NKAP, NUDT12, DIAPH3, SON, DHX33, MTIF2, DENND4C, ZNF507, ANKRD1, KIAA0232, NLK, XPO1, MTMR2, ATM, TUG1, KCNMA1, SLC38A1, ENAH, GALNT5, NF1, DDX46, ZNF772,
ST13, THOC2, RBBP6, IARS1, DPP4, NUCB2, RSBN1L, SHPRH, HSP90AA1, CALU, CHD9, SRP72, ZFC3H1, IFI16, MEGF9, CALD1, USP7, TTC3, CDC16, IREB2, PRP4K, TRIM5, RSF1, YTHDC1, DNAJC10,
ZFHX4, MMADHC, NCBP3, ATP5PB, TIPRL, HMGB2, LIN9, PABPC1, RHBDD1, WIPF2, CEP350, GALNT15, RAB3GAP1, LARP7, UBR3, SAR1A, RCOR1, MFSD8, RSRC1, DNM1L, CHAMP1, OSGEPL1, FAM111A, FSTL5, NUP155,
MLLT10, ARHGAP42, CERT1, MSL1, AREG, TAF4, WDHD1, TTC27, RBBP8, ZNF525, PIKFYVE, PAFAH1B1, MCCC2, PPIL4, EML4, TIMP2, KIF18A, ADAM10, SMC4, PIK3C3, LIMA1, CSE1L, TARBP1, MIB1, NUP54,
MGAT5, AQR, KMT2E, KDM7A, ZNF678, KIF11, THAP12, CKAP2, CWC27, GLRX3, STX12, ASH1L, PPWD1, CCNYL1, NSRP1, ZNF721, ITGA2, PBRM1, NEMF, KLF13, UBN2, RPL5, IGF2BP3, ARID2, CCL13,
SNX13, KNTC1, ZNF407, PPFIBP1, KIF1B, PPP2R3A, ERAP2, BBS9, LRRK1, TOP2B, GTF3C4, PSMD6, HNRNPD, RAB31, EHBP1, ARL15, ZNF462, ENDOD1, RESF1, UBE2E3, MSANTD3-TMEFF1, RRAGC, RBMS3, ZBTB44, LMNB1,
EIF4B, DLGAP5, AHCTF1, PTPRK, ORC5, SNRPF, RBMX2, YY1, SMCHD1, PPM1L, SUCLG2, ZC3H8, ARV1, NAPEPLD, ANKRD40, HSPE1, VEZT, RPL9, LIN28B, GSTCD, ZNF514, ZNF700, PLXDC2, ENPP1, ITCH,
EPB41L2, RNF169, ANKRD26, SHLD2, TOPORS, ZZZ3, TOMM70, SCAF8, PLRG1, AVL9, SAMD9L, FAR2, SENP1, KPNA4, FEZ2, ITGA6, NFIB, SLC39A10, DYRK1A, GATAD2B, MTPN, BAZ2B, IL13RA1, HNRNPUL2, ADNP,
OARD1, MRPL3, SMARCAD1, SMURF2, NDUFS1, SGO2, ZNF277, RYK, LYSMD1, WAC, USP24, MRPL1, PEAK1, AFG2A, WRN, EIF3M, PSMA1, ZMYM4, TIAL1, PDIA3, DDX17, PSMD5, VPS13B, CRACD, PNN,
ZNF280D, STAG2, DDX1, MYCBP, PRR11, TMF1, MPZ, TRIP12, KIF3A, CROT, DUSP16, NIFK, ASDURF, TRA2A, ZNF780A, RPAP2, CSNK1G1, NPR2, NUSAP1, PTMA, CWF19L2, ALKBH8, CHSY3, ERMP1, BLOC1S6,
CENPE, MCM8, CCNB1, FSIP2, ROBO1, BACH2, THADA, STAU2, MOB3B, NOC3L, NCOA4, LAMA4, NHS, TIGD2, ZNF417, ZNF33B, SH3BGRL, MEST, PICALM, HNRNPA1, EMP1, IPO5, TRHDE, CCDC25, PPA1,
LARS1, CCDC88A, AHI1, ZNF322, L3MBTL3, COG6, UPF2, LAPTM4B, CDV3, ZNF587, CRYZL1, PEX2, BKGD, SCAPER, UBXN8, IFT81, ZNF326, PCNA, DENND4A, RPGRIP1L, ANAPC1, RNMT, MTX2, TMOD2, USP25,
EPHA4, SP3, SACM1L, ELOVL6, PPP6R3, PALLD, RAPH1, SLITRK6, ARID4A, CHD1, GLIPR1, KIF14, POLR3B, PSMD14, MPHOSPH10, TYW3, RAVER2, KIF13A, ZNF432, VIRMA, TRA2B, TMT1A, KTN1, NDC80, KCTD3,
H2AZ2, RAPGEF6, MACO1, PMPCB, DPH5, RPL39, ARHGAP26, MORF4L1, SETX, MARCHF6, TCERG1, THUMPD3, EIF2S3, SLC44A5, PCLO, ATP7A, PATJ, GSPT1, R3HDM1, ECHDC1, ITPRID2, ZNF776, TUSC3, XPOT, ZNF564,
PABPC4, LYRM2, PTPRZ1, LZIC, MRTFB, ERC2, WBP4, ASXL2, GFM1, HEATR1, ZNHIT6, CEP55, SUGT1, ZSCAN29, ADGRL2, VWA8, ATP11C, UACA, APP, AAK1, ASPM, NEXN, NOL10, MAP2K4, CSNK2A2,
FYB1, NUP35, CAV1, KLHL13, SSBP1, ZNF704, PFN2, MSANTD4, UQCRB, RCN1, PIK3CB, EXOSC9, H4C15, TOP1, CARD16, CHEK1, PPIP5K2, MEMO1, SCGB3A2, THUMPD1, AP3B1, SUPT3H, SYF2, MAP3K5, SWT1,
MBOAT2, SLTM, FARSB, FUT8, BARX2, SMARCA5, MMP12, FMR1, NRDC, ZNF286A, MARF1, CDK8, LRP6, MSH3, SPTLC2, PHKB, FAM20B, SLC25A30, ARIH1, PUM2, SNX7, BLTP3B, TPM4, PLEKHA2, PRKCA,
MTHFD2, THOC1, PTPRM, NCKAP1, GGNBP2, KAT6A, DHX40, ZCCHC9, STIL, ACTL6A, PRPF38B, NLN, BRD7, TDG, MPHOSPH8, LTV1, WDR26, PTPRG, SLC5A12, ITGB1, PDSS2, IGF1R, ALG14, CDC5L, TFRC,
FAM114A2, FRYL, E2F3, ETFDH, FBXW2, CLNS1A, PCDH18, EPS8, CEP162, COMMD10, MTNAP1, LSAMP, TEAD1, NKAPD1, ERCC6L, TARS1, ZBTB8A, BTBD7, ABCA10, PMEPA1, FILIP1L, CNTLN, EMC2, PAXBP1, TNFSF10,
IL7R, SNX12, ANKRD50, SLC26A2, PIP4K2A, MAK16, CCNG1, SOX5, ETS1, ESCO1, RPS3A, ZNF827, LRPPRC, CHSY1, PPP2CB, ESF1, DHX9, RMP64, RPS12, ONECUT2, SECISBP2L, ROCK1, FERMT1, COIL, METTL6,
IRAK4, BCLAF1, RYBP, MAP3K20, HMGCR, IKZF2, ATP8B1, PAIP1, APOOL, CAPRIN2, TET2, USP34, RAD51B, PPP2R5C, MEX3C, NAB1, SLFN5, SDAD1, UBR1, ZNF736, CNOT2, PHF20L1, ZNF587B, ZNF845, COLEC11,
PPP1CC, ELK4, PYROXD1, TDRD3, TMTC2, RPS23, KCNK2, DCLRE1A, USP48, CDK7, ZFP91, WDR3, TRPM7, CHMP4B, STRN, PSME4, FMNL2, CAND1, DDX56, ZCCHC2, SLC30A6, NOP58, MBTD1, MED12, COPS4,
NPM1, VPS41, CEP128, CSTF3, CKAP2L, EIF5, GDI2, MTREX, DSC3, NUP50, VPS13C, EEF1E1, ARHGAP11A, TCF12, RUMY1, ERLEC1, CCDC59, GPSM2, MAP7D3, SIK2, RBMX, KGD4, RPF2, SMARCC1, ZNF605,
WDR43, GJB6, RPL30, LSM11, OMA1, IFIT5, PCNX1, ZNF480, BRD10, BLTP1, UNC50, PEG10, DNAJC13, GMPS, RANBP9, NUF2, OR4F17, WDR17, PHF14, GNPTAB, CLOCK, RAPGEF5, ZNF562, TFDP2, CHD7,
PCBP2, MEX3A, FUNDC1, RABEP1, SUDS3, DHX15, AFDN, QTRT2, MOSMO, METAP1, PARP8, RABGAP1L, CAPRIN1, NSA2, FRK, STIM2, USF3, DHX29, ZNG1E, DSG2, SLC7A2, MAN1A2, ABHD5, INTS13, TAOK1,
HTATSF1, YWHAE, ANO6, TRIM24, IPO8, CBL, ITSN1, PSMA2, OTUD4, UBQLN1, DDX50, PCF11, GOLIM4, TSLIG3B, MTDH, KLF9, CEP290, DOCK7, C18orf32, GJA1, KIF21A, CCNK, DOCK11, DHX57, SATL1,
HAUS2, ZNF24, PDE4D, CDC40, KIN, RNF145, CNOT6, CBX1, NOL11, NKTR, SEC24B, ZFP62, YME1L1, PAN3, GNPAT, MAPDA, KAT6B, MLLT3, KCTD1, SOX2, HSPA4, ATP10D, JADE3, OGT, ZNF260,
FRMD4A, CSDE1, DDX3Y, OTUD7B, ESRP1, IQGAP1, IL1RAP, NEK2, RALGAPB, OGA, AIDA, METTL8, DPYD, UBE2E1, RBM25, OTUD3, USP9Y, SAAL1, NACA, TBC1D15, ABRAXAS1, SRPK1, DNA2, IL18, CCNB1IP1,
XRCC4, BRAF, GSK3B, BACE1, RPS13, COMMD6, ABL2, TENM3, MYCBP2, PTPRJ, ARHGEF12, RNF214, QSOX2, FAM120A, SLF1, DCTN6, AKAP9, FCF1, HDAC2, SOS1, CASK, CEP192, TTC39C, MELK, DCAF13,
HMGCS1, NAA20, SEC62, ANKRD18B, GABPB1, GTF2F2, MAML2, DPP8, PHF10, DDI2, RBIS, ATXN7L1, CCDC66, NIPBL, TMCC1, SEMA5A, ZC3H4, OSBPL9, ELOF1, BAZ1B, TMLHE, TARDBP, MMP16, LHFPL2, MPHOSPH6,
PSMA4, PSIP1, TAX1BP1, CIRSR, CNTNAP2, ERAP1, TRIO, MED14, CERS6, IDH1, ALMS1, FXR1, PJA2, SCRN3, ZNG1A, BBX, NFE2L3, NUBPL, NUP153, NR3C1, PBX1, WTAP, KNL1, POGLUT3, BCL11B,
TUT4, SNX5, ZNF644, ZFP14, DAAM1, CTNNAL1, ARL4A, XRN2, EPC2, WDR89, CEP63, BMPR1B, ZNF189, FLRT2, HSP90B1, CUL3, SNRPG, EBAG9, PCDHB11, PEX5L, HNRNPK, TLR3, FMN1, ZNF248, MRPL30,
PRDM2, MYO5A, PATL1, GAS2L3, RBM34, SHTN1, ENC1, HMGB3, CEP170, ZNF518A, YWHAB, PRTFDC1, PSMA6, IFTAP, OPHN1, AGAP1, SKI, RFX7, ABRAXAS2, MPP7, LMO4, FUBP1, FYTTD1, KMT2C, DYNLL2,
UTP3, OLA1, CEP295, SF3B1, CHD6, RAB33B, TUT7, TNIK, FYCO1, EXOC4, SBNO1, CCDC91, ERH, DARS2, TLK1, TCP1, GDPD1, SERPINA2, ABCE1, ETFA, ARL6IP1, COPS2, EIF3E, UBE2R2, ZKSCAN8,
PHF20, SPOCK1, CYP1B1, CANX, TRAPPC8, PCM1, MEIS2, CFAP44, CCNH, NSD3, CDC42BPA, PRSS12, ATP5PF, MBD5, CENPI, TEX10, WASHC3, COPG2, MAP2K6, ADAMTS3, ARID4B, SRSF6, REV1, TSPYL4, CNOT7,
ALDH3A2, LARP1B, FRMD5, FOXN3, MBD4, SPG11, CFH, ZNF12, ZNF33A, WDR41, RAP2C, DDX6, RALGAPA1, USP15, CD109, PTPN2, TAB2, RPS24, HSD17B4, ZNF638, ZNF766, METTL9, KIF20B, VRK1, PRKAB2,
PTGES3, TAOK3, PPHLN1, ERLIN2, FAM149B1, INTS8, GRSF1, OR9H1, RAD21, NUP43, BDP1, NAP1L1, SLC35B4, BAZ1A, ZC3H15, URI1, MAMDC2, CLSPN, SECISBP2, NUS1, TTK, HAUS1, ABCC4, ATP2B1, KLF12,
RORA, CASP8AP2, PRIM1, RARS1, ATXN1, CNTN1, ZNF268, TPR, RIOK2, SQLE, ZNF397, GPHN, TRAF6, PRKAR2A, GATAD1, ZNF84, H2AC6, PLEKHA5, ENPEP, SEC63, METAP2, WNK1, IPO11, MTURN, PTPN11,
UBA2, NUFIP1, EIF2S2, FAM133B, PLA2G4A, CCDC14, WWP1, RPL21, GALNT1, SNRPB2, SLU7, AFTPH, CEBPZ, ZMYM2, CARMIL1, RPF1, BUB1, NECTIN3, ZNF567, ZNF426, NUCKS1, AP1G1, CFAP36, CETN3, KIF23,
KIAA1549L, SH3GLB1, HNRNPH1, UTP20, AMN1, JMJD1C, ZNF83, SLC39A6, EDIL3, ATF7IP, CHST9, DDX10, USP47, DAND5, BNC2, PTPN14, DENND6A, SRBD1, VANGL1, EXOC6, TRPS1, RBM27, STK39, ATG2B, SYNGAP1,
CCDC18, ARB2A, PDGFC, PPP3R1, TRAPPC11, SPOCK3, EHF, RBM33, NUP37, THNSL1, HSPD1, HEBP2, SC5D, EPGN, CCBE1, POGLUT1, FNBP4, CD44, DPEP2, MRRF, SLC19A1, PWP1, MTERF1, NUP107, EIF4EBP2,
RPL22, TBC1D8B, PIGN, HNRNPH3, WT1, ZBTB26, POLK, ZNF761, DNAJC21, FERRY3, ANKRD28, ANP32A, MTRF1L, ROBO2, HMGA2, CD46, PPP3CB, C22orf23, IPO7, TNRC6A, HECTD1, SLC1A3, LRRC49, SERINC5, POLR2B,
KIF2A, LUC7L3, RAD23B, LMO7, TAF15, CTDSPL, TASOR, RHOQ, TMEM45A, IQGAP2, KRR1, GOLGB1, ZNF440, KHDC4, CPSF2, CAMK1D, PLAA, MRPS33, QTMAN, ZNF112, PPP3CA, XPO4, MLH3, GDF11, TRMT1L,
MRE11, UEVLD, FAM171B, CD24, RANBP2, SLC25A2, ASCC3, THSD7B, STX17, FBXL17, DYM, DYNC1I2, MAN2A1, TMEM245, PNISR, RAP1GDS1, B4GALT1, RRM1, MFN1, MGA, DBT, UBR5, KCNQ5, ANKIB1, MTIF3,
CAMK4, ZBTB35, SMC6, MPPED2, B4GALT5, TCTN2, HIPK2, CNTRL, KCNJ15, NSMCE2, RWDD2B, AKAP11, CSPP1, SEC11A, RHOBTB3, CDK12, DNAJC3, KIAA0586, TASOR2, HTR7, DMXL2, HERC4, NFYA, NREP, SKIC3,
ABCB7, FKBP14, TOP2A, ANLN, CDH2, PDE10A, PROC, SSH2, ANP32B, MTUS1, SCGB1D1, DNAJA1, ZNF44, HNRNPA2B1, UGP2, SYNCRIP, ZNF662, AMER1, RBM41, SRFBP1, TLK2, RDX, CWC22, EXOC6B, EFNB2,
PKN2, HNRNPC, QSER1, ZRANB3, ZNF664, VPS13A, EPRS1, MACROD2, CCT6A, PPP1R9A, CLCN3, CDKN3, SPAG9, ENTPD7, ATP2C1, FLRT3, LGALS12, YTHDC2, SLK, ZNF780B, PCDHB16, STRBP, OXR1, SRPK2, RNF103-CHMP3,
MNAT1, FRMD3, CMIP, TAF1D, SSB, LRRCC1, SETD2, TAF1, NOL8, CDK14, GIN1, GPBP1, TMEM126A, TOPBP1, EIF3A, MRFAP1L1, EIF2AK2, PAK1IP1, IKZF3, NBAS, ABCD3, ZFP90, CLPX, PAICS, IRAG2,
MIX23, DHFR, COPB1, RABGGTB, CRYBG1, PLS3, CDKAL1, TPT1, CCNI, NUP133, NAIP, LRRFIP1, ARHGAP21, LYST, KIF5B, ZNF697, ALG9, CDKL5, RPL7, EFEMP1, DLG1, WDR75, CKS2, ZBTB24, SBF2,
ERRFI1, IFI44L, AKR1B10, HSDL2, PRRC2C, EIF4G3, PLCB1, PIAS1, KLHDC10, ZNF883, PPP2R5A, BRCA1, ATP2A2, MYSM1, VKORC1L1, FNDC3A, RAP1A, PELI2, HLCS, SENP2, BPTF, ZCRB1, ZNF608, ADAM9, GCLC,
SLC8A1, THBS1, PHF3, GPAM, OSBPL11, HNRNPA3, BIRC6, RPS6KC1, POT1, ADNP2, DNAJC5, DZIP1, CDK19, UHRF2, ZC3H13, PTHLH, NSD1, XRCC5, ICE1, NUDCD1, GREB1L, SRSF1, ZNF207, UGT1A1, NDC1,
PPP2R2A, BUB1B, COG5, YAP1, CRYBG3, TMEM237, DIO2, ZNF559, AP4S1, RUMY4

Gene list: GSE235066 7 V 1 CISPLATIN HUMAN
Study: GSE235066
